Organism: Homo sapiens
Source: Enrichr library LINCS L1000 Chem Pert Consensus Sigs
Set type: genes differentially expressed after treatment with a drug or compound
Resource: https://maayanlab.cloud/sigcom-lincs/#/Download

Up-regulated or higher (244):
ABLIM1, ACKR3, ACOT13, ACSL1, ACTA2, ACTG2, ADAMTS5, ADH1B, ADIPOQ, AEBP1, AHNAK2, ANGPTL2, ANK2, ANOS1, ANXA3, AOC3, APOD, ARG2, ARHGEF3, ARID5B, ASNS, ASS1, ATP6V0E2, BAMBI, BLNK,
BRD8, BTG2, C1R, C1S, C3, CA12, CADPS2, CALD1, CBS, CCND2, CCNG2, CDK14, CDKN1B, CEBPD, CELSR1, CENPE, CFB, CFD, CHAC1, CHRDL1, CLU, CNN1, COBLL1, COCH, COL11A1,
COL14A1, COL5A2, CPE, CRABP1, CRABP2, CRELD2, CRISPLD2, CRYAB, CSRP2, CTH, CTSH, CX3CL1, CXADR, CXCL14, CYP1B1, CYP51A1, DACH1, DCN, DDIT4, DDR2, DDX10, DES, DHCR24, DHCR7, DIXDC1,
DPT, ECM2, EDNRA, EFEMP1, EFNA4, EHF, EXPH5, FABP4, FADS1, FADS2, FBLN1, FBLN2, FDFT1, FGFR2, FHL1, FMOD, FOXO1, GABRP, GAS1, GBP2, GJA1, GMDS, GPD1L, GPER1, GPM6B,
GPRC5B, GPSM2, GPX3, GRB10, GREM1, GULP1, HERPUD1, HMGB2, HMGCR, HMGCS1, ID2, IDH1, IDH2, IGF1, IGF1R, IGFBP5, IL17RB, INSIG1, IRS2, ITIH5, KIF14, KIF20A, KLF9, KRT14, KRT15,
KRT5, LANCL1, LCN2, LHFPL6, LIMCH1, LIPG, LMO4, LSM5, LTF, LUM, MAF, MAFB, MAOB, MATN2, MBNL2, MFAP5, MGP, MKI67, MKNK2, MMP12, MSMO1, MXRA5, MYB, MYH11, NEBL,
NFATC3, NFIB, NFIL3, NSDHL, NTRK2, NUDT4, NUPR1, OGN, OLFM4, OSR2, PALLD, PALMD, PBX1, PCK2, PCNA, PCP4, PDCD4, PDE4B, PDE8B, PDGFRL, PDZRN3, PEBP1, PFKL, PHGDH, PIGK,
PIK3C2B, PLA2G2A, PLAAT3, PLCB4, PLK1, PLN, PLPP3, PPL, PROM1, PRUNE2, PSAT1, PTGIS, QPRT, RAB29, RARRES1, RARRES2, RCAN1, ROBO1, RUNX1T1, S100A8, S100A9, SCD, SCGB1D2, SCGB2A2, SCPEP1,
SCRG1, SEMA3F, SERPINA1, SERPINA3, SERPINB5, SESN1, SFRP1, SFRP4, SLC35E2B, SLC38A1, SLC39A8, SLC3A2, SLC7A5, SLC7A8, SLPI, SORBS1, SORBS2, SORD, SOX4, SPARCL1, ST6GAL1, SYBU, SYNM, TBC1D16, TCN1,
TECR, TFDP2, TGFB3, TGFBR3, TMEM135, TMPRSS3, TMT1A, TMX4, TOP2A, TPD52L1, TRIB3, TRIM29, TRPS1, TSC22D3, VTCN1, XBP1, ZFP36L2, ZMYND8, ZNF185

Down-regulated or lower (247):
PLCB3, HTRA1, TNFAIP3, PDGFA, SLC25A14, IL1RAP, EFHD2, BAZ1A, TSPAN5, NRGN, DLK1, CD59, ZFP36, TGFA, F2RL1, HOXD1, CNPY3, KYNU, GABARAPL2, CDK2AP1, ANXA10, TARP, FHOD1, ATP13A3, LAPTM4B,
POPDC3, SPHK1, MICAL2, RRP12, ING2, ATG101, IER3, DUSP14, LGALS8, CD84, YRDC, EHD1, TEX10, PITRM1, BAG3, TBX2, CLPX, TXNDC9, FOXD1, MAP2K3, KLF10, FOSL1, AHSG, ADGRE2, LIMA1,
MYBL1, ABCC3, RASA1, ENG, C4BPA, ADIPOR1, EIF1AY, EMP1, MGLL, AKR1B10, SERPINE2, SFTPB, IER2, STX1A, SPEN, RELB, ADM, AIF1, SPAG9, GSTO1, ACP5, PRKCD, SGK1, ADGRE1, SFTPA2,
ISG15, CD9, LIF, LASP1, TNFRSF1A, PPP4R1, SMAGP, RAB3B, HSBP1, HPGD, TFPI2, NRIP3, SLC4A4, CCND1, RGS17, PPIF, PON3, RBM3, GLIPR1, MAP3K7CL, FAM3C, IGSF6, GLS, KRAS, DHRS2,
PLAUR, PNP, KRT19, RASSF1, UBB, IL11, PXMP2, PLIN3, SH2B3, LYPD1, ITGB3, CTSW, EXT1, SFTPC, PTRH2, HMGA2, BCAM, GRSF1, SPP1, SCG5, BTNL8, CD8A, PLAT, ALCAM, DKK1,
MYL12B, PEA15, SMURF1, GCLM, APOBEC3A, CYB5A, FCER1A, PTGS2, PLA2G15, NIP7, EREG, RAB32, MCL1, SHROOM2, GSTA1, DCBLD2, ANKRD28, TMEM165, ETS1, UQCRH, UGT2B28, MAFF, EGR3, SRC, LST1,
ARPC1A, TNFRSF12A, NID1, TFEC, DLC1, SPRY4, SYNJ2, ADORA2B, LDOC1, STK17A, IL13RA2, TM4SF1, SSH1, GPRC5A, IL7R, LYZ, PTPN12, SST, GZMA, JMJD6, FMO5, ARF4, UGT2A3, CCND3, TLR4,
CORO1C, GNLY, FASTKD5, APOC1, MAMLD1, TSEN34, UTP18, TXNRD1, RHOC, CHIC2, BDNF, NOP16, PPP2R5E, ANPEP, SCGB1A1, NEDD4, NEK7, VEGFC, SLC30A5, SERPIND1, HBEGF, TRPV2, BTF3, KRT18, PPP1R15A,
NAV3, DUSP5, ABCC4, LPXN, BEX3, CD52, RNF11, DUSP6, VASP, CXCL8, DMBT1, IFI27, CDH2, PHLDA1, JUN, SPINK1, SMURF2, RGS4, RIOK3, SPRY2, TUBB2A, PHLDA2, PLAC8, UGDH, VAMP8,
SERTAD3, EIF6, CD55, LRRC59, PXN, MET, SPINK2, TGFB1, HMOX1, CA2, SLC20A1, HSPA8, HOXB2, ATP2B1, MBOAT7, PPBP, STK10, ARHGAP22, KCTD5, NT5E, MYC, GNG11

Gene list: Tivozanib
